Organism: Homo sapiens
Source: Harmonizome dataset Carcinogenome Chemical Perturbation Carcinogenicity Signatures
Set type: small molecule perturbation
Association: gene-small molecule perturbation associations by differential expression of gene following small molecule perturbation
Measurement: gene expression by L1000 assay

Increased expression (29):
P4HTM NUDT9 CSK CHN1 PEX11A JADE2 STIMATE PRR15L RRAGA PLCB3 FZD7 IL1B STK10 CXCR4 TREM1 MMP1 VGLL4 SLC37A4 CHMP6 MEST SOCS2 MNAT1 SIRT3 GATA2 BIRC2
SATB1 RPP38 ADRB2 SERPINE1

Decreased expression (15):
TLR4, ABL1, IARS2, ST6GALNAC2, LDHD, FBXL12, NT5DC2, THAP11, CCNB2, DNAJA3, GNA11, PGM1, PPOX, HSD17B11, GDF15

Gene set: CRCGN010_HEPG2_24H:O17
fd & c yellow no. 6 2.51 um perturbation at 24 h in HEPG2 (Carcinogenome)
